Organism: Homo sapiens
Source: Enrichr library LINCS L1000 Chem Pert
Set type: genes differentially expressed after treatment with a drug or compound
Resource: https://clue.io/

Up-regulated or higher (64):
C5, DCAF10, CYP2W1, BCL2L14, KIF5C, PLXDC1, OR2B2, MAIP1, ATXN10, COL8A2, HNRNPH3, FBXO9, EMC7, ATP11A, PLXNA1, IL22RA1, SPPL2B, KCNK5, MNAT1, C11ORF48, UBE2C, APOE, ATF1, CPD, ATP1A1,
CABP5, CROCC, C2CD5, CRY2, DRD2, GRID2, CRLF2, ERLIN1, DYNC2LI1, PCDH7, PHKB, ACTG1, FAM149B1, ARID5A, EPOR, RFPL2, HSD17B11, NRG1, ASRGL1, RBM15B, SLC27A3, CEP76, SRGN, CDH3, NOS3,
DNAH9, BTF3P11, PPP2R5A, AMDHD2, JUN, RIMS2, CCL25, CPA4, ADAM11, AP2S1, ANP32A, ADCY2, CDHR1, ADH5

Down-regulated or lower (23):
ADCY9, ADRA1A, ARID3B, ASB8, ATF4, ATXN7L1, CCL5, CCNH, CGREF1, COL18A1, DDX3X, EHMT1, ERN1, FN1, IL16, KIAA0319L, MAPKAPK2, MPP3, NTRK2, RECK, RFX5, TP53BP1, VIPAS39

Gene list: CPC001 PC3 6H-ag-879-10.0
